IKBKB EXPRESSION OF A CONSTITUTIVELY ACTIVE ALLELE OF THE IICIRCORD HUMAN GSE17129 SAMPLE 2974
Homo sapiens, KEA3, kinase perturbations GEO library

Content: genes that change after a single kinase is perturbed (GEO study)

Genes (191):
ABCA1, ABCG1, ACKR4, ADA, ADAM32, AFF3, AICDA, ARHGEF18, ARL14EP, ARLN, ATOSA, BACH2, BEST3, BMP3, BPGM, BPTF, BRWD1, BTBD3, BTG2, C9ORF38, CACNA1A, CCDC150, CD27, CD38, CD55,
CDK1, CENPQ, CEP128, CFAP299, CPLX1, CRBN, CXCR4, DET1, DLEU2, DLGAP5, DNAJB4, E2F5, E2F8, ELL3, EVI2A, FAM111B, FAM168A, FGR, FLJ41455, FLJ44896, GCNT1, GCSAM, GFI1B, GIPC2, GMCL2,
GMFG, GNG7, GPER1, GPM6A, GPR146, H1-3, H1-5, H2AC13, H2AC14, H2AC16, H2AC17, H2AC4, H2AC7, H2AC8, H2BC14, H2BC8, H3C1, H3C11, H3C2, H4C2, HINT3, HMCES, HPS4, HRK, ID3,
IGHV1-69, IGHV5-78, IGHV7-81, IGLL1, IQCH-AS1, IRS1, ISG20, JUND, KCNA3, KCNN3, KIF11, KIF15, KIF18B, KIF20A, KLHL2, KLHL24, KLRC1, KLRC3, KLRC4, KNTC1, LAMP5, LDLRAD4, LIG4, LINC00698, LINC01013,
LOC100288693, LOC100505498, LOC100505730, LOC100507315, LOC100510224, LOC101928710, LOC150051, LOC283454, LOC441179, MAN1A1, MILR1, MIS18BP1, MME, MX2, MYBPC2, NACC2, NADK2, NAIP, NCAPG, NCF4, NDC80, NEIL3, NMU, NTF3, NUCB2,
OIP5-AS1, OSR2, PBXIP1, PHYHD1, PLK4, PMCH, PNOC, PPP2R5C, RAD51AP1, RAG2, RALGPS2, RAP1GAP2, RASSF6, RGS13, RGS2, RHBDF2, RMI2, RNFT2, S1PR4, SATB1, SCAMP1, SEC62, SETDB2, SGCD, SHISA5,
SHPRH, SLC23A1, SLC39A10, SLC8A1-AS1, SMAD1, SNAI2, SNX30, SOX1-OT, SPC25, SPIN4, SSBP2, ST6GAL1, TAPT1, TAPT1-AS1, TCL6, TEX41, TIGD1, TMEM100, TMEM107, TMEM38A, TMEM71, TOP2B, TPD52, TRAM1, TRBC1,
TSHR, UBE2J1, USP53, VAT1L, VNN2, VPREB1, VPREB3, WASF1, WDR76, ZBED8, ZBTB18, ZMYM1, ZNF367, ZNF439, ZNF652, ZSCAN16
